# Cell-essential genes in OCI-AML-2

Organism: Homo sapiens
Source: BioGRID ORCS
Library: TKO (Toronto Knockout) v1 (CRISPRn, knockout, Cas9)
Format: Pool, negative selection
Genes scored: 1049
Analysis: MaGeCK
Hit criterion: Score.3 (FDR) < 0.05
Study: Khan DH (2020), PMID 32299104

Authors screened a genome-wide library for genes whose KO resulted in decreased proliferation in acute myeloid leukemia but only published results for the mitochondrial subset they were focused on

Hits (147):
- SLC25A1 (solute carrier family 25 member 1): MaGeCK Score 4.39e-09
- COX10 (cytochrome c oxidase assembly factor heme A:farnesyltransferase COX10): MaGeCK Score 1.57e-08
- SARS2 (seryl-tRNA synthetase 2, mitochondrial): MaGeCK Score 2.61e-08
- PPWD1 (peptidylprolyl isomerase domain and WD repeat containing 1): MaGeCK Score 6.74e-08
- DHODH (dihydroorotate dehydrogenase (quinone)): MaGeCK Score 9.55e-08
- CCT7 (chaperonin containing TCP1 subunit 7): MaGeCK Score 1.19e-07
- SHMT2 (serine hydroxymethyltransferase 2): MaGeCK Score 1.41e-07
- KARS1 (lysyl-tRNA synthetase 1): MaGeCK Score 2.22e-07
- BCL2 (BCL2 apoptosis regulator): MaGeCK Score 2.26e-07
- MRPS24 (mitochondrial ribosomal protein S24): MaGeCK Score 2.34e-07
- TAFAZZIN (tafazzin, phospholipid-lysophospholipid transacylase): MaGeCK Score 2.51e-07
- UQCRC2 (ubiquinol-cytochrome c reductase core protein 2): MaGeCK Score 3.66e-07
- MRPS15 (mitochondrial ribosomal protein S15): MaGeCK Score 4.61e-07
- POLRMT (RNA polymerase mitochondrial): MaGeCK Score 5.07e-07
- IBA57 (iron-sulfur cluster assembly factor IBA57): MaGeCK Score 5.79e-07
- ISCU (iron-sulfur cluster assembly enzyme): MaGeCK Score 1.1e-06
- AARS2 (alanyl-tRNA synthetase 2, mitochondrial): MaGeCK Score 1.15e-06
- FECH (ferrochelatase): MaGeCK Score 1.18e-06
- LIAS (lipoic acid synthetase): MaGeCK Score 1.39e-06
- MTCH2 (mitochondrial carrier 2): MaGeCK Score 1.39e-06
- FPGS (folylpolyglutamate synthase): MaGeCK Score 1.4e-06
- DNA2 (DNA replication helicase/nuclease 2): MaGeCK Score 1.63e-06
- CPOX (coproporphyrinogen oxidase): MaGeCK Score 2.12e-06
- MARS2 (methionyl-tRNA synthetase 2, mitochondrial): MaGeCK Score 2.12e-06
- MRPL13 (mitochondrial ribosomal protein L13): MaGeCK Score 2.14e-06
- FARS2 (phenylalanyl-tRNA synthetase 2, mitochondrial): MaGeCK Score 2.14e-06
- DLST (dihydrolipoamide S-succinyltransferase): MaGeCK Score 2.2e-06
- DTYMK (deoxythymidylate kinase): MaGeCK Score 2.47e-06
- TIMM44 (translocase of inner mitochondrial membrane 44): MaGeCK Score 2.75e-06
- TARS2 (threonyl-tRNA synthetase 2, mitochondrial): MaGeCK Score 2.81e-06
- ALAS1 (5'-aminolevulinate synthase 1): MaGeCK Score 2.84e-06
- PMPCA (peptidase, mitochondrial processing subunit alpha): MaGeCK Score 2.96e-06
- TKT (transketolase): MaGeCK Score 3.57e-06
- MRPS35 (mitochondrial ribosomal protein S35): MaGeCK Score 4.08e-06
- YARS2 (tyrosyl-tRNA synthetase 2): MaGeCK Score 4.16e-06
- NDUFA13 (NADH:ubiquinone oxidoreductase subunit A13): MaGeCK Score 6.01e-06
- DNAJA3 (DnaJ heat shock protein family (Hsp40) member A3): MaGeCK Score 7.33e-06
- MTHFD1L (methylenetetrahydrofolate dehydrogenase (NADP+ dependent) 1 like): MaGeCK Score 7.37e-06
- MRPS14 (mitochondrial ribosomal protein S14): MaGeCK Score 7.53e-06
- MTHFD1 (methylenetetrahydrofolate dehydrogenase, cyclohydrolase and formyltetrahydrofolate synthetase 1): MaGeCK Score 8.76e-06
- NFS1 (NFS1 cysteine desulfurase): MaGeCK Score 9.18e-06
- GRPEL1 (GrpE like 1, mitochondrial): MaGeCK Score 1.05e-05
- MRPL20 (mitochondrial ribosomal protein L20): MaGeCK Score 1.07e-05
- COQ5 (coenzyme Q5, methyltransferase): MaGeCK Score 1.08e-05
- MRPL4 (mitochondrial ribosomal protein L4): MaGeCK Score 1.14e-05
- ACLY (ATP citrate lyase): MaGeCK Score 1.18e-05
- TIMM22 (translocase of inner mitochondrial membrane 22): MaGeCK Score 1.34e-05
- CARS2 (cysteinyl-tRNA synthetase 2, mitochondrial): MaGeCK Score 1.34e-05
- COX4I1 (cytochrome c oxidase subunit 4I1): MaGeCK Score 1.4e-05
- LARS2 (leucyl-tRNA synthetase 2, mitochondrial): MaGeCK Score 1.44e-05
- MRPL53 (mitochondrial ribosomal protein L53): MaGeCK Score 1.52e-05
- MIPEP (mitochondrial intermediate peptidase): MaGeCK Score 1.63e-05
- ROMO1 (reactive oxygen species modulator 1): MaGeCK Score 1.63e-05
- EARS2 (glutamyl-tRNA synthetase 2, mitochondrial): MaGeCK Score 1.65e-05
- PGS1 (phosphatidylglycerophosphate synthase 1): MaGeCK Score 1.75e-05
- PMPCB (peptidase, mitochondrial processing subunit beta): MaGeCK Score 2.06e-05
- HSPA9 (heat shock protein family A (Hsp70) member 9): MaGeCK Score 2.06e-05
- TUFM (Tu translation elongation factor, mitochondrial): MaGeCK Score 2.16e-05
- RPIA (ribose 5-phosphate isomerase A): MaGeCK Score 2.5e-05
- DAP3 (death associated protein 3): MaGeCK Score 2.53e-05
- ATP5F1D (ATP synthase F1 subunit delta): MaGeCK Score 2.56e-05
- MRPL11 (mitochondrial ribosomal protein L11): MaGeCK Score 2.59e-05
- HSCB (HscB mitochondrial iron-sulfur cluster cochaperone): MaGeCK Score 2.86e-05
- DNAJC11 (DnaJ heat shock protein family (Hsp40) member C11): MaGeCK Score 2.96e-05
- GPX4 (glutathione peroxidase 4): MaGeCK Score 3.19e-05
- GARS1 (glycyl-tRNA synthetase 1): MaGeCK Score 3.28e-05
- FLAD1 (flavin adenine dinucleotide synthetase 1): MaGeCK Score 3.39e-05
- MRPL37 (mitochondrial ribosomal protein L37): MaGeCK Score 3.73e-05
- POLG (DNA polymerase gamma, catalytic subunit): MaGeCK Score 4.05e-05
- MRPL9 (mitochondrial ribosomal protein L9): MaGeCK Score 4.19e-05
- SDHB (succinate dehydrogenase complex iron sulfur subunit B): MaGeCK Score 4.19e-05
- LONP1 (lon peptidase 1, mitochondrial): MaGeCK Score 4.2e-05
- DARS2 (aspartyl-tRNA synthetase 2, mitochondrial): MaGeCK Score 4.54e-05
- GUK1 (guanylate kinase 1): MaGeCK Score 4.91e-05
- RCC1L (RCC1 like): MaGeCK Score 4.92e-05
- MRPS23 (mitochondrial ribosomal protein S23): MaGeCK Score 4.93e-05
- COQ6 (coenzyme Q6, monooxygenase): MaGeCK Score 4.98e-05
- MIMS1 (mitochondrial inner membrane structural 1): MaGeCK Score 5.22e-05
- TWNK (twinkle mtDNA helicase): MaGeCK Score 5.29e-05
- MRPL28 (mitochondrial ribosomal protein L28): MaGeCK Score 5.33e-05
- RPUSD4 (RNA pseudouridine synthase D4): MaGeCK Score 5.96e-05
- BCS1L (BCS1 ubiquinol-cytochrome c reductase complex chaperone): MaGeCK Score 6.05e-05
- PDSS2 (decaprenyl diphosphate synthase subunit 2): MaGeCK Score 6.46e-05
- DDX28 (DEAD-box helicase 28): MaGeCK Score 6.59e-05
- IARS2 (isoleucyl-tRNA synthetase 2, mitochondrial): MaGeCK Score 6.95e-05
- GFM2 (GTP dependent ribosome recycling factor mitochondrial GFM2): MaGeCK Score 7.17e-05
- COX15 (cytochrome c oxidase assembly factor COX15): MaGeCK Score 8.03e-05
- ABCB7 (ATP binding cassette subfamily B member 7): MaGeCK Score 8.16e-05
- COQ2 (coenzyme Q2, polyprenyltransferase): MaGeCK Score 8.17e-05
- MRPL18 (mitochondrial ribosomal protein L18): MaGeCK Score 8.35e-05
- MRPL44 (mitochondrial ribosomal protein L44): MaGeCK Score 8.5e-05
- DNLZ (DNL-type zinc finger): MaGeCK Score 9.17e-05
- ACO2 (aconitase 2): MaGeCK Score 9.21e-05
- TSFM (Ts translation elongation factor, mitochondrial): MaGeCK Score 9.38e-05
- MRPS27 (mitochondrial ribosomal protein S27): MaGeCK Score 9.73e-05
- RARS1 (arginyl-tRNA synthetase 1): MaGeCK Score 9.83e-05
- RARS2 (arginyl-tRNA synthetase 2, mitochondrial): MaGeCK Score 0.000105
- COX5B (cytochrome c oxidase subunit 5B): MaGeCK Score 0.000106
- MDH2 (malate dehydrogenase 2): MaGeCK Score 0.00011
- SCO2 (synthesis of cytochrome C oxidase 2): MaGeCK Score 0.000111
- SAMM50 (SAMM50 sorting and assembly machinery component): MaGeCK Score 0.000113
- GFER (growth factor, augmenter of liver regeneration): MaGeCK Score 0.000117
- TRIAP1 (TP53 regulated inhibitor of apoptosis 1): MaGeCK Score 0.000127
- LIPT1 (lipoyltransferase 1): MaGeCK Score 0.000135
- THG1L (tRNA-histidine guanylyltransferase 1 like): MaGeCK Score 0.000138
- PHB2 (prohibitin 2): MaGeCK Score 0.000139
- COASY (Coenzyme A synthase): MaGeCK Score 0.000144
- SOD1 (superoxide dismutase 1): MaGeCK Score 0.000149
- MRPS26 (mitochondrial ribosomal protein S26): MaGeCK Score 0.000152
- ARL2 (ARF like GTPase 2): MaGeCK Score 0.000157
- DNM1L (dynamin 1L): MaGeCK Score 0.000158
- PTCD3 (pentatricopeptide repeat domain 3): MaGeCK Score 0.00016
- OGDH (oxoglutarate dehydrogenase): MaGeCK Score 0.000163
- OXLD1 (oxidoreductase like domain containing 1): MaGeCK Score 0.000168
- GTPBP3 (GTP binding protein 3, mitochondrial): MaGeCK Score 0.000184
- PARS2 (prolyl-tRNA synthetase 2, mitochondrial): MaGeCK Score 0.000189
- GTPBP10 (GTP binding protein 10): MaGeCK Score 0.000202
- TRUB2 (TruB pseudouridine synthase family member 2): MaGeCK Score 0.000257
- NARS2 (asparaginyl-tRNA synthetase 2, mitochondrial): MaGeCK Score 0.000268
- BLTP2 (bridge-like lipid transfer protein family member 2): MaGeCK Score 0.000269
- MFN2 (mitofusin 2): MaGeCK Score 0.000292
- MRPS11 (mitochondrial ribosomal protein S11): MaGeCK Score 0.000309
- OXA1L (OXA1L mitochondrial inner membrane insertase): MaGeCK Score 0.000317
- TIMM50 (translocase of inner mitochondrial membrane 50): MaGeCK Score 0.000319
- SOD2 (superoxide dismutase 2): MaGeCK Score 0.000326
- VARS2 (valyl-tRNA synthetase 2, mitochondrial): MaGeCK Score 0.000334
- DUT (deoxyuridine triphosphatase): MaGeCK Score 0.000358
- PNPT1 (polyribonucleotide nucleotidyltransferase 1): MaGeCK Score 0.000367
- HSD17B10 (hydroxysteroid 17-beta dehydrogenase 10): MaGeCK Score 0.000376
- COQ4 (coenzyme Q4): MaGeCK Score 0.000378
- MRPL43 (mitochondrial ribosomal protein L43): MaGeCK Score 0.000379
- SPTLC2 (serine palmitoyltransferase long chain base subunit 2): MaGeCK Score 0.000395
- MTFMT (mitochondrial methionyl-tRNA formyltransferase): MaGeCK Score 0.000397
- TIMM29 (translocase of inner mitochondrial membrane 29): MaGeCK Score 0.000413
- SUPV3L1 (Suv3 like RNA helicase): MaGeCK Score 0.000419
- MRPL16 (mitochondrial ribosomal protein L16): MaGeCK Score 0.000423
- MRPS2 (mitochondrial ribosomal protein S2): MaGeCK Score 0.000436
- PRELID3B (PRELI domain containing 3B): MaGeCK Score 0.000444
- MICOS13 (mitochondrial contact site and cristae organizing system subunit 13): MaGeCK Score 0.000453
- SLC25A26 (solute carrier family 25 member 26): MaGeCK Score 0.000453
- CYB5B (cytochrome b5 type B): MaGeCK Score 0.000461
- MRPL34 (mitochondrial ribosomal protein L34): MaGeCK Score 0.000486
- EEFSEC (eukaryotic elongation factor, selenocysteine-tRNA specific): MaGeCK Score 0.000498
- CYC1 (cytochrome c1): MaGeCK Score 0.000518
- AHCYL1 (adenosylhomocysteinase like 1): MaGeCK Score 0.000589
- HMBS (hydroxymethylbilane synthase): MaGeCK Score 0.000604
- SECISBP2 (SECIS binding protein 2): MaGeCK Score 0.000624

Cells: OCI-AML-2 (Acute Myeloid Leukemia Cell Line)
Setup: Timecourse, 14 Days
Phenotype: cell proliferation
